Organism: Mus musculus (genes given as human orthologs)
Source: Harmonizome dataset RummaGEO Gene Perturbation Signatures
Set type: gene perturbation
Association: gene-gene perturbation associations by differential expression of genes across RNA-seq samples from NCBI GEO
Measurement: gene expression by RNA-seq

Increased expression (485):
ZNF507, MAML2, COL15A1, ZNFX1, TIGD2, FAM193A, GHDC, CEP170B, TLK2, REPS1, TRIM8, RHOD, TUT7, ATP6V1H, TAPBPL, NLRC5, WDR43, RSRC2, UTP20, KANSL1, MEPCE, DDIT4L, RTKN, WDR81, UTP14A,
MIEF1, ID3, GPR137B, RPS27A, AEN, TP53BP1, TMEM140, MYLIP, POLR3E, PARP14, GABARAPL1, FNDC3A, CFLAR, ZYX, ZNF598, TARS2, STOML1, SLC25A22, RBM39, BBC3, LRIF1, SRXN1, IRF5, METTL2A, PTPN14,
MICALL1, TCIRG1, CIAPIN1, XPNPEP3, CSNK1D, ZNF236, BRPF3, HEXIM1, MAK16, FYCO1, CLDN12, ERF, PPP1R15B, GTPBP2, TRIP12, GNL2, FOXJ3, KPNA1, GSTO1, U2SURP, RESF1, SUPT20H, BST2, PNPT1, FBXO38,
TOR1AIP2, HELZ2, FNIP1, ZNF638, PSMA1, NFIX, SZRD1, USP25, MIER1, ZBTB11, ALKBH1, FRMD8, APEX1, CCRL2, UBXN4, TENT5A, PLEKHM3, MISP, AHI1, MCAM, HMCN2, TSPYL1, PPP1R15A, RHBDF2, GTF2F1,
ARHGEF2, IFI27L2, WASHC2C, XBP1, AGFG1, HYOU1, SLC67A1, TMEM150A, GNPNAT1, NEURL3, PARP10, PSME1, ZCCHC2, RIGI, TASOR2, ZSWIM8, TNFSF10, CTSL, CCL5, IRF9, NPPB, NOP58, TATDN2, OGFR, PHF3,
KPNA6, PNPLA7, LNPEP, ISG20, AP5Z1, ZBTB6, DAB2, PPP4R2, RBM33, TOR3A, MLKL, KDM5A, FYRD1, DDR1, ARID5A, NBR1, ERBB3, PARP11, IRF1, CDKN1A, ZZEF1, HERC6, SON, TRIM26, PTP4A1,
DDIT3, TENM4, IGF2BP1, ZNF445, ZNF282, UIMC1, PRICKLE1, RFX7, FN1, RIMBP2, WDR75, C5orf47, VGLL4, ARHGEF19, DUSP8, ANGPT1, MTSS2, ENG, ANKRD12, TRIM21, SLC38A7, CLK4, DAXX, ECPAS, FLAD1,
CP, ANKFY1, TP53INP1, VPS18, PDCD11, NUB1, STAM, APOBEC1, B2M, NFIL3, TRMT61A, DCAF5, LGALS8, SELENOW, DDX24, ERCC5, ZHX2, BCLAF1, RYBP, BRD2, TMA16, PPM1K, PARP8, GRINA, CCDC174,
NFKBIB, MDN1, CCDC86, POP1, MITD1, SHISA5, SDE2, GLS, TBC1D17, SLC35E4, PLSCR2, TANC2, NFKB2, GCC1, PAX3, SSC4D, RNF114, THUMPD3, UNC45A, SCLY, KLHL21, GTF3C4, ITPKC, PHLDB3, PNO1,
RAD52, RXRB, SRRM2, OAS3, HAP1, SAMHD1, RNF135, ASCC3, TIPARP, TSHZ2, FLCN, TSC2, FLT3LG, N4BP1, CCNG1, RHOB, KLF3, NOL8, CMYA5, CAMK2D, PTP4A3, LGALS9, FXYD1, AFF1, SLC6A8,
TRIM39, RBM19, NUP153, JUN, STXBP2, ZNF7, TRIM25, FARSA, PSME2, PPP1R11, IFIT2, ZPR1, USP2, PITPNM2, MEIS3, GNL3, DTX3L, EP300, TWNK, POLR1A, KANSL3, KRT16, NELL2, STAT1, SPRING1,
IMP4, MINDY1, SGPL1, RHBDF1, ASB13, PER1, ABCA1, ATG16L2, EXOC2, RAB39B, SLC3A2, KLRB1, PSME4, CNPPD1, PIP5K1A, GAPVD1, SASH1, TTC3, OGFOD1, PNPLA2, CYB5R1, RNASE12, TRAFD1, IL6, ZFR,
UBE2L6, AXL, UTP25, IP6K1, MAPKAPK3, RNF169, DNASE1L3, HMOX1, UBAP1, SUSD6, PLOD3, CD274, MAJIN, DMTF1, RNF111, BMS1, AVL9, RELB, PRKCQ, HOXA5, ASXL2, SYNPO, RXYLT1, PARP3, HPS4,
CNOT4, EPB41L4A, UPF2, IRF7, PLK2, JUNB, ITPR2, ETNK1, AGRN, PPRC1, RRP12, SLC2A6, ZBTB21, EIF2B3, MVP, HHIPL1, ORAI2, INKA2, SECISBP2, NIBAN1, TAPBP, REL, TUT4, DTHD1, OSGIN1,
ZNF280D, PARP4, FBXO42, CIPC, FBXO32, RARS1, TOPORS, ANKRD17, RAB5A, BID, TP53, TDRD7, YPEL5, PRKG2, LTV1, NOP2, AFG2A, LDB1, DHX33, KLF6, MRPS18B, CD47, CREBRF, STARD5, PHLDA3,
WDR24, TLR3, CCN1, GCLC, MVB12A, FOSL2, NMI, AJUBA, CTSB, CMTR1, DRG2, WDFY1, ZDHHC18, TGIF1, ATF3, BSDC1, SAFB2, DTX1, NMD3, SMNDC1, TRIM56, USP36, ZBTB24, LGALS3BP, CALCOCO1,
FNBP4, KBTBD2, PHOSPHO2, KAT2A, CDK12, SAMD9L, PLLP, SH2D6, SORL1, UBA7, PPP4R3A, TOR1AIP1, VAC14, TMEM106A, ADAR, ZNF346, DUSP16, LZTS2, NCOA7, TRIP6, CHTOP, MTMR2, METTL13, ERAP1, IFNB1,
AFTPH, MEA1, CMPK2, CCNT1, CHCHD4, NCLN, POLR2A, SRF, IFRD1, RTP4, ACIN1, SMG7, ARNT, TRMT1, EIF2AK2, SMG5, ODC1, SQSTM1, MDM2, CCDC9B, HDC, KDM7A, RFX1, WASHC4, PARP12,
DNTTIP2, PLEKHM1, WDR46, ZFYVE26, SF3B3, DPF2, IFI35, ATP6V1B2, HMGA2, ADAMTS6, VCPIP1, PARP9, MAFG, EIF5, ZC3HAV1, MRM1, EIF3A, CSF1, TOX4, RPGRIP1L, RNF31, FASTKD2, NFKBIE, PRKCSH, GRAMD1B,
CHRNB2, SMCR8, SPSB2, STAT2, DNAJA3, C6orf62, IFIH1, EZH1, AMPD2, WDR4

Decreased expression (770):
ABCA12, ABI2, ABRACL, ACAT1, ACSF2, ACTB, ADAM12, ADAM19, ADAM9, ADAMTS20, ADCY7, ADD1, ADGRA2, ADGRA3, ADGRL2, AGK, AGPAT5, AK4, AKT1, ALDH5A1, ALDH9A1, ALDOA, ALG10, ALG14, ALG6,
AMOTL1, ANAPC5, ANGPTL2, ANLN, ANP32A, ANP32E, ANTXR1, ANXA5, ANXA6, APLP2, APOBEC3H, APOE, APOLD1, APP, APPL2, ARFIP1, ARHGAP11A, ARHGAP19, ARHGEF39, ARL6IP1, ARL6IP6, ARPC3, ASPH, ASPM, ATAD2,
ATAD5, ATG4A, ATG9A, ATP13A2, ATP13A3, ATP1A1, ATP1B3, ATP5F1A, ATP5F1B, ATP5MC3, ATP5MF, ATP5MG, ATP5MJ, ATP5PF, ATP5PO, ATP6V0A1, ATP6V1E1, AURKA, AURKB, BACE2, BARD1, BEND6, BHLHE40, BIRC5, BLM,
BNIP3, BNIP3L, BRCA1, BRCA2, BSG, BTBD2, BUB1, BUB1B, BUB3, C1orf21, C4orf46, C5orf24, CA14, CA6, CADM1, CALM3, CALU, CAPN2, CAV2, CBX1, CBX3, CBX5, CCDC13, CCNA2, CCNB1,
CCNB2, CCND1, CCNE1, CCNE2, CCNF, CCT5, CD44, CD81, CDC20, CDC25B, CDC25C, CDC27, CDC45, CDC6, CDC7, CDCA2, CDCA3, CDCA7, CDCA7L, CDCA8, CDK1, CDK15, CDK2, CDK4, CDK5RAP2,
CDKN2C, CDKN2D, CDON, CDT1, CELF2, CELSR2, CENPA, CENPE, CENPF, CENPI, CENPM, CENPQ, CENPW, CEP192, CEP55, CERS4, CFL1, CHAF1A, CHAF1B, CHCHD2, CHN2, CHSY3, CHTF18, CIMAP1C, CIP2A,
CIT, CKAP2L, CKAP5, CKB, CKS1B, CKS2, CLSTN1, CNIH1, CNOT6, CNTFR, CNTN1, COG6, COL4A2, COL5A3, COPE, COTL1, COX6A1, COX6B1, COX7A2, COX8A, CPD, CPSF6, CRACD, CS, CSDE1,
CSNK1A1, CSNK1E, CSNK1G2, CTDSPL, CTNNA1, CTNNB1, CTSZ, CYB5A, CYB5R3, CYP39A1, DAG1, DBF4, DBI, DCBLD2, DCDC2, DCLK1, DCT, DDAH1, DDX1, DEPDC1, DEPDC1B, DHCR24, DIAPH3, DIP2B, DKK3,
DLGAP5, DMAC1, DNAJC10, DNAJC3, DNAJC9, DNMT1, DNMT3A, DOCK1, DOCK11, DOCK5, DPY19L1, DPYSL2, DTL, DTYMK, DUT, E2F1, E2F2, ECHS1, ECT2, EDEM1, EEF1A1, EGLN1, EIF4E, EIF4EBP2, ELMO2,
ELOVL7, ENAH, ENPP2, ENPP5, EOGT, EPHA3, EPM2A, ERGIC1, ESCO2, ESPL1, ETAA1, ETFA, EVC, EVL, EXO1, EXOSC8, EXT2, EZH2, FABP5, FADS1, FADS2, FAM114A1, FAM120A, FAM171A1, FAM3C,
FANCA, FANCD2, FANCL, FARP1, FBLN1, FBLN5, FBXO21, FBXO5, FDPS, FEN1, FIGNL1, FKBP5, FOXK2, FOXM1, FRY, FSTL1, FUNDC2, FZD7, G2E3, G3BP1, GALNT2, GAS2L3, GAS7, GATD3, GDI2,
GEN1, GINS4, GJB2, GLRB, GLUL, GNA12, GNAQ, GNAS, GNB1, GNG10, GNG12, GNPAT, GOT2, GPC1, GPD2, GPM6A, GPR158, GPR180, GPSM2, GRIA4, GSN, GXYLT2, GYS1, H1-4, H2AC25,
H2AC4, H2AX, H2AZ1, H2AZ2, H3-3A, H3C1, H3C13, HADH, HADHA, HAPLN1, HASPIN, HAT1, HDAC2, HELLS, HIF1A, HIP1, HJURP, HK1, HK2, HMCN1, HMGA1, HMGB2, HMGB3, HMGCR, HMGN1,
HMGN2, HMMR, HNRNPA0, HNRNPA1, HNRNPA3, HNRNPAB, HNRNPLL, HPGDS, HS2ST1, HSD17B11, HVCN1, IARS2, IDH2, IDI1, IFT80, IGF2R, ILF2, IMPA2, IMPDH2, INCENP, INPP4B, INSIG1, INSIG2, IPO5, IPO9,
IQGAP3, ITGA1, ITGA4, ITGA6, ITGA9, ITGB1, ITPA, JARID2, KHSRP, KIAA0930, KIAA1549, KIF11, KIF14, KIF15, KIF18A, KIF18B, KIF20A, KIF20B, KIF22, KIF23, KIF24, KIF4A, KIT, KLC1, KLHL30,
KNL1, KNSTRN, KNTC1, KPNA2, L3MBTL2, LASP1, LBH, LBR, LDHA, LDHB, LDLR, LGALS1, LIG1, LIN9, LMBRD2, LMNB1, LMTK1, LPAR5, LRP1, LRRC40, LRRC4B, LRRC58, LTA4H, MACF1, MAD2L1,
MAN2A1, MAP2K6, MAP4K4, MAP7D1, MAPK3, MAPRE1, MARCKS, MBOAT2, MBP, MC1R, MCC, MCEE, MCM10, MCM2, MCM3, MCM4, MCM5, MCM6, MCM7, MDC1, MDH1, MDH2, ME2, MEF2C, MEGF6,
MEGF8, MGAT4A, MGAT5, MICAL1, MIF, MINDY2, MIS18BP1, MITF, MKI67, MKNK2, MLANA, MMD, MMP14, MMS22L, MORC4, MPC1, MPRIP, MPZL1, MREG, MRPL18, MSH2, MTAP, MTCH1, MTHFD1L, MTNR1B,
MVB12B, MXD3, MYADM, MYBL2, MYEF2, MYO1B, MYO5A, NAP1L1, NASP, NAV2, NCAM1, NCAPD2, NCAPD3, NCAPG, NCAPG2, NCAPH, NCAPH2, NCKAP5L, NDC80, NDUFB11, NDUFV3, NEDD4, NEK6, NEO1, NET1,
NFIA, NFYA, NHSL3, NISCH, NMRAL1, NONO, NSD2, NUCKS1, NUP107, NUP205, NUP210, NUSAP1, OAT, OCA2, OGDH, OLA1, ORC6, OSBPL6, OXCT1, P4HA2, PABPC1, PACSIN2, PADI2, PAQR6, PARPBP,
PARVA, PARVB, PASK, PAXIP1, PBK, PBRM1, PCBP2, PCLAF, PCNA, PDE7A, PDK1, PDK3, PDPN, PFKL, PFKM, PFKP, PGAM1, PGM1, PIF1, PIGQ, PIK3R2, PIP5K1C, PITPNB, PKMYT1, PLCG1,
PLEKHA8, PLEKHG3, PLK1, PLK4, PLOD1, PLOD2, PLXNA1, PLXNB2, PLXND1, PMEL, PMF1, POFUT3, POLA1, POLD1, POLE, POLE3, POLQ, PPIA, PPP2R5C, PPP2R5D, PRC1, PRDM16, PRDX1, PRDX2, PRELID1,
PREX2, PRIM1, PRIM2, PRKAG2, PRKAR2A, PROS1, PRR11, PRSS23, PSAP, PSAT1, PSEN2, PSIP1, PSMC3IP, PTGDS, PTMA, PTP4A2, PTPA, PTPRJ, PTPRM, PTPRS, PWWP3A, PYGB, QKI, RAC1, RACGAP1,
RAD21, RAD51, RAD54L, RAP1A, RAP1GDS1, RAP2B, RAPGEF3, RAPGEF4, RAPH1, RASA3, RASGRP3, RASSF2, RBIS, RBL1, RBX1, RCAN3, RCN2, RFC2, RHOA, RNF145, RNF157, RNF26, ROBO1, RPA1, RPL22,
RPL27A, RPL36, RPL37A, RPL41, RPL7A, RPS15, RPS16, RPS25, RPS28, RPS29, RPS4X, RPS6KA3, RRM1, RRM2, RSRC1, RTKN2, RYK, S100B, SAE1, SCARB1, SCCPDH, SCN8A, SCRIB, SCRN1, SDHC,
SEC14L1, SELENOH, SEPTIN10, SEPTIN11, SESN3, SETD7, SF3B1, SFPQ, SFXN1, SGIP1, SGO2, SH3BGRL, SH3GLB2, SHMT2, SKA2, SKP1, SLC25A10, SLC25A13, SLC25A17, SLC25A4, SLC25A5, SLC29A1, SLC30A9, SLC35A3, SLC35B4,
SLC35F1, SLC44A1, SLC45A2, SLC6A17, SLC6A6, SLC71A2, SLC7A5, SLCO3A1, SMARCD1, SMC1A, SMC2, SMC4, SMIM30, SMS, SMTN, SNX18, SNX25, SORT1, SOX11, SPAG5, SPARCL1, SPC24, SPIDR, SPPL2B, SQLE,
SREBF2, SRSF1, SSBP4, SSPN, SSR1, ST3GAL1, ST3GAL5, ST6GAL1, STK39, STMN1, STX7, SUB1, SUV39H1, SYNGR1, TACC3, TARDBP, TBC1D16, TBC1D31, TCF19, TCF20, TDG, TEAD2, TEDC1, TFDP1, TIAM1,
TIMELESS, TIMM10B, TIMP2, TK1, TKT, TLCD4, TLN2, TM7SF3, TMCC2, TMEM245, TMEM268, TMEM33, TMPO, TNPO3, TNS3, TONSL, TOP2A, TOPBP1, TPCN1, TPD52, TPM3, TPRA1, TPX2, TRAIP, TRH,
TRIB2, TRIM2, TRIM59, TROAP, TSEN34, TSPAN10, TSPAN12, TSPAN14, TSPAN3, TTC21B, TTC7B, TTK, TTYH3, TUBA1B, TUBB, TUBB3, TUSC3, TWF1, TXNDC12, TYMS, TYR, UBA2, UBE2S, UBE2T, UGDH,
UGP2, UHRF1, UNC5C, UQCRH, USP1, VAMP3, VDAC1, VIM, WBP2, WDHD1, WDR83OS, WEE1, XKR5, XXYLT1, XYLT1, YBX1, YWHAE, ZFHX4, ZRANB3, ZWILCH

Gene list: GSE110708_2_v_3_adar_mouse
ctrl 36h ns control sgrna non targeting 5 vehicle b16 melanoma vs adarsg1 36h ifnb 1 adar ko sgrna b16 melanoma (RummaGEO, )
Study: GSE110708
Link: https://rummageo.com/term-search?q=GSE110708
